Epirubicin (hydrochloride)_HT-29
Homo sapiens, Harmonizome dataset Tahoe Therapeutics Tahoe 100M Perturbation Atlas

Epirubicin (hydrochloride) perturbation in HT-29 cell line (Tahoe Therapeutics)

Set type: drug perturbation
Association: gene-drug perturbation associations by differential expression of gene following drug perturbation
Measurement: gene expression by RNA-seq

Increased expression (100):
- FTH1 (ferritin heavy chain 1)
- RPS6 (ribosomal protein S6)
- TXNRD1 (thioredoxin reductase 1)
- HSP90AB1 (heat shock protein 90 alpha family class B member 1)
- PABPC1 (poly(A) binding protein cytoplasmic 1)
- FTL (ferritin light chain)
- NAMPT (nicotinamide phosphoribosyltransferase)
- RPL18 (ribosomal protein L18)
- RPS2 (ribosomal protein S2)
- PRRC2C (proline rich coiled-coil 2C)
- PLAUR (plasminogen activator, urokinase receptor)
- RPS3 (ribosomal protein S3)
- GOLGA4 (golgin A4)
- MKI67 (marker of proliferation Ki-67)
- RPS19 (ribosomal protein S19)
- TOP2A (DNA topoisomerase II alpha)
- RPL4 (ribosomal protein L4)
- CENPF (centromere protein F)
- RPL21 (ribosomal protein L21)
- RPS12 (ribosomal protein S12)
- NPM1 (nucleophosmin 1)
- EIF3A (eukaryotic translation initiation factor 3 subunit A)
- SRRM1 (serine and arginine repetitive matrix 1)
- YBX3 (Y-box binding protein 3)
- NAP1L1 (nucleosome assembly protein 1 like 1)
- OGA (O-GlcNAcase)
- CKAP5 (cytoskeleton associated protein 5)
- RPL12 (ribosomal protein L12)
- RPL32 (ribosomal protein L32)
- KIF5B (kinesin family member 5B)
- MXI1 (MAX interactor 1, dimerization protein)
- RSRC2 (arginine and serine rich coiled-coil 2)
- PPP1R15A (protein phosphatase 1 regulatory subunit 15A)
- HMGB2 (high mobility group box 2)
- CKAP2 (cytoskeleton associated protein 2)
- ARL6IP1 (ARL6 interacting reticulophagy regulator 1)
- RPLP2 (ribosomal protein lateral stalk subunit P2)
- SERF2 (small EDRK-rich factor 2)
- EZR (ezrin)
- RPS16 (ribosomal protein S16)
- PDIA4 (protein disulfide isomerase family A member 4)
- AP2B1 (adaptor related protein complex 2 subunit beta 1)
- RPL26 (ribosomal protein L26)
- TAX1BP1 (Tax1 binding protein 1)
- MKNK2 (MAPK interacting serine/threonine kinase 2)
- EPRS1 (glutamyl-prolyl-tRNA synthetase 1)
- ZNF292 (zinc finger protein 292)
- YBX1 (Y-box binding protein 1)
- TAF1D (TATA-box binding protein associated factor, RNA polymerase I subunit D)
- RPL17-C18orf32 (RPL17-C18orf32 readthrough)
- TPM3 (tropomyosin 3)
- ZC3H15 (zinc finger CCCH-type containing 15)
- HDLBP (high density lipoprotein binding protein)
- NUCKS1 (nuclear casein kinase and cyclin dependent kinase substrate 1)
- NUSAP1 (nucleolar and spindle associated protein 1)
- TPX2 (TPX2 microtubule nucleation factor)
- RAD21 (RAD21 cohesin complex component)
- CREBRF (CREB3 regulatory factor)
- TPI1 (triosephosphate isomerase 1)
- PAPOLA (poly(A) polymerase alpha)
- GSTP1 (glutathione S-transferase pi 1)
- H1-0 (H1.0 linker histone)
- WWC1 (WW and C2 domain containing 1)
- PPIG (peptidylprolyl isomerase G)
- ZC3H11A (zinc finger CCCH-type containing 11A)
- PTPRF (protein tyrosine phosphatase receptor type F)
- VAPA (VAMP associated protein A)
- NDUFB9 (NADH:ubiquinone oxidoreductase subunit B9)
- BCLAF1 (BCL2 associated transcription factor 1)
- NFKBIZ (NFKB inhibitor zeta)
- RACK1 (receptor for activated C kinase 1)
- KMT2A (lysine methyltransferase 2A)
- GARS1 (glycyl-tRNA synthetase 1)
- UBE3A (ubiquitin protein ligase E3A)
- KLF6 (KLF transcription factor 6)
- KRT17 (keratin 17)
- NCKAP1 (NCK associated protein 1)
- ITPKC (inositol-trisphosphate 3-kinase C)
- PARP4 (poly(ADP-ribose) polymerase family member 4)
- GPX4 (glutathione peroxidase 4)
- NCOR1 (nuclear receptor corepressor 1)
- ANLN (anillin, actin binding protein)
- HSP90B1 (heat shock protein 90 beta family member 1)
- ATP5F1E (ATP synthase F1 subunit epsilon)
- BHLHE40 (basic helix-loop-helix family member e40)
- ELF3 (E74 like ETS transcription factor 3)
- HSPA8 (heat shock protein family A (Hsp70) member 8)
- YME1L1 (YME1 like 1 ATPase)
- SYAP1 (synapse associated protein 1)
- SF1 (splicing factor 1)
- EEF1G (eukaryotic translation elongation factor 1 gamma)
- ANP32B (acidic nuclear phosphoprotein 32 family member B)
- ZFP91 (ZFP91 zinc finger protein, atypical E3 ubiquitin ligase)
- ST14 (ST14 transmembrane serine protease matriptase)
- TOP1 (DNA topoisomerase I)
- RTN4 (reticulon 4)
- PDZD8 (PDZ domain containing 8)
- BOD1L1 (biorientation of chromosomes in cell division 1 like 1)
- RPL7 (ribosomal protein L7)
- RPL36 (ribosomal protein L36)

Decreased expression (100):
MYH14, NDRG1, EXT1, TPT1, INTS6, GMDS, AGAP1, FNDC3B, ZSWIM6, LOC102724023, RPL35A, LAMA4, PDE4D, SLC45A4, SMAD3, PTPRK, PITPNC1, KRT20, ZBTB20, PKM, CD55, CYP3A5, PDIA3, SAMD12, GCNT3,
MCL1, SLC12A2, LYZ, SNTB1, P4HB, CCSER1, TRAPPC9, ABTB2, SLC38A2, FRY, SERPINA1, BAIAP2L1, FOXO3, POF1B, PLOD2, PDLIM5, TRIB1, VCL, ARIH1, TNFRSF21, CTBP2, DIAPH2, PRKCA, ACTG1, RPL31,
MYO1E, DGKH, EXOC4, ST3GAL1, KRT8, ERN1, NF1, RNF213, AGR2, ATP1B1, ATXN1, CTNNA1, NUP98, PICALM, TRPS1, ARHGAP26, ACTN4, MAGT1, GNGT1, LDHA, EGR1, GFPT1, RPS13, ERO1A, ADARB1,
PTK2, ZC3HAV1, POTEF, SCD, MAML2, TBL1XR1, LPP, LARP1B, RCOR1, MMP7, VEGFA, FBXO11, UBAP2, ARHGAP32, CBL, NSMCE2, LRBA, TJP1, ANKRD11, TMEM65, MAML3, TBC1D8, NAALADL2, FOSB, PRKN
